Gene list: Up-regulated Genes In Pons Of ATXN3-dupKI HOM Mice GSE117605
Species: Mus musculus
Database: Enrichr library HDSigDB Mouse 2021
Study: GSE117605
Set type: gene signatures collected for Huntington's disease research
Resource: https://www.hdinhd.org/

Genes (189):
Acot1, Actl10, Acy3, Adnp, Aim2, Aldh3b2, Amh, Apod, Arhgap8, Arid5b, Arrdc2, Asxl3, Bambi, Bank1, Bard1, Bcl2l14, Bcl3, Bmp2, Bpifb1, Cacna2d4, Card19, Casq1, Cass4, Ccrl2, Cd160,
Cd300lb, Cd74, Cdkn1c, Cebpd, Chdh, Chst14, Cldn14, Col9a2, Colec11, Cox7a1, Cpb1, Creb3l2, Cxcl9, Cysltr2, Dach2, Depdc7, Depp1, Dll1, Dll3, Dmrta1, Dusp23, Dydc2, En1, Enpp3, Epyc,
Erich6, Fhl2, Foxm1, Frrs1, Gabrr2, Gadl1, Gata3, Gbp7, Gper1, Greb1, Grhl2, H3c13, Hmga2, Hrc, Hs3st3a1, Htr2b, Ifi35, Ifi44, Ifih1, Ifit1bl1, Igf2bp2, Il17rb, Il2rg, Ildr1, Irak3,
Isg15, Itgad, Jmjd7, Kctd14, Klf2, Krt1, Krt7, Kynu, Lama2, Ldlrad3, Lpar6, Lpxn, Lrch3, Lrmda, Maml2, Marchf1, Mastl, Mcub, Meiosin, Mms22l, Ms4a1, Muc1, Muc20, Mutyh, Mx2,
Myh2, Nat1, Nckap5, Ndp, Nfe2l3, Nlrc5, Notum, Oas2, P4ha3, Parp14, Pcdh15, Pcdhgb1, Pemt, Phactr4, Piezo2, Pigr, Pirt, Pkn3, Plagl1, Pld6, Pnpla2, Poc1a, Polr2a, Pou4f3, Pou6f2,
Ppl, Ppp1r1c, Ppp3r2, Prob1, Prox1, Prr22, Prrg1, Ptpn18, Rab20, Rab44, Rad51ap2, Rad54l, Rag1, Rasal2, Rasl12, Rhoj, Rnf213, Rnf43, Rrbp1, Rtp4, Rxrg, Sack1b, Samd9l, Sema6a, Serpinb10,
Sh2d2a, Six6, Ska3, Slc26a9, Slc31a2, Slc34a3, Slc9b1, Slitrk6, Smoc1, Smtn, Snai2, Sntg2, Sox3, Sox7, Sp100, Sp110, Sp9, Spata13, Themis, Thsd1, Tm6sf2, Tmc1, Tmc3, Tmem150a, Tmprss11d,
Tnfrsf10b, Tnfrsf13c, Tnmd, Tnnt2, Tox, Tox3, Trarg1, Trim12a, Tyr, Usp18, Xpa, Xrcc3, Zdhhc12, Zpbp
